Organism: Homo sapiens
Source: Enrichr library LINCS L1000 Chem Pert
Set type: genes differentially expressed after treatment with a drug or compound
Resource: https://clue.io/

Up-regulated or higher (64):
- CACNG4 (calcium voltage-gated channel auxiliary subunit gamma 4)
- HIF1A (hypoxia inducible factor 1 subunit alpha)
- CAPN5 (calpain 5)
- FAM234B (family with sequence similarity 234 member B)
- ITGB3 (integrin subunit beta 3)
- GNAI2 (G protein subunit alpha i2)
- KRT4 (keratin 4)
- KIAA0319L (KIAA0319 like)
- COL2A1 (collagen type II alpha 1 chain)
- ADCY3 (adenylate cyclase 3)
- LILRB3 (leukocyte immunoglobulin like receptor B3)
- CTNNA1 (catenin alpha 1)
- CD40 (CD40 molecule)
- SORBS3 (sorbin and SH3 domain containing 3)
- ARL6IP4 (ARF like GTPase 6 interacting protein 4)
- PTPN22 (protein tyrosine phosphatase non-receptor type 22)
- TCF12 (transcription factor 12)
- NRF1 (nuclear respiratory factor 1)
- CA4 (carbonic anhydrase 4)
- PPP1R17 (protein phosphatase 1 regulatory subunit 17)
- AGK (acylglycerol kinase)
- KDM4A (lysine demethylase 4A)
- PPFIBP2 (PPFIB scaffold protein 2)
- HDAC6 (histone deacetylase 6)
- CACNG5 (calcium voltage-gated channel auxiliary subunit gamma 5)
- NFATC3 (nuclear factor of activated T cells 3)
- ALOX5AP (arachidonate 5-lipoxygenase activating protein)
- CEP164 (centrosomal protein 164)
- PPP2R5B (protein phosphatase 2 regulatory subunit B'beta)
- PPIA (peptidylprolyl isomerase A)
- RBM6 (RNA binding motif protein 6)
- HBB (hemoglobin subunit beta)
- MLEC (malectin)
- KDR (kinase insert domain receptor)
- CEP72 (centrosomal protein 72)
- AP3S2 (adaptor related protein complex 3 subunit sigma 2)
- FAH (fumarylacetoacetate hydrolase)
- GAPDH (glyceraldehyde-3-phosphate dehydrogenase)
- DPT (dermatopontin)
- ABCF2 (ATP binding cassette subfamily F member 2)
- HNRNPA3 (heterogeneous nuclear ribonucleoprotein A3)
- RTL8C (retrotransposon Gag like 8C)
- RAB31 (RAB31, member RAS oncogene family)
- NR0B2 (nuclear receptor subfamily 0 group B member 2)
- PDE4DIP (phosphodiesterase 4D interacting protein)
- DTNB (dystrobrevin beta)
- EAPP (E2F associated phosphoprotein)
- MED13 (mediator complex subunit 13)
- BAZ2A (bromodomain adjacent to zinc finger domain 2A)
- KLHL26 (kelch like family member 26)
- IDS (iduronate 2-sulfatase)
- TNK2 (tyrosine kinase non receptor 2)
- FBXO5 (F-box protein 5)
- PMAIP1 (phorbol-12-myristate-13-acetate-induced protein 1)
- APBB2 (amyloid beta precursor protein binding family B member 2)
- NRG1 (neuregulin 1)
- ITGA2B (integrin subunit alpha 2b)
- NR0B1 (nuclear receptor subfamily 0 group B member 1)
- TLCD3A (TLC domain containing 3A)
- FBXW10B (F-box and WD repeat domain containing 10B)
- ALB (albumin)
- TP53 (tumor protein p53)
- ECPAS (Ecm29 proteasome adaptor and scaffold)
- BMP3 (bone morphogenetic protein 3)

Down-regulated or lower (98):
- MYO1F (myosin IF)
- SLC25A16 (solute carrier family 25 member 16)
- IDH2 (isocitrate dehydrogenase (NADP(+)) 2)
- FOXJ2 (forkhead box J2)
- MOG (myelin oligodendrocyte glycoprotein)
- APBA1 (amyloid beta precursor protein binding family A member 1)
- STAMBP (STAM binding protein)
- ZSCAN18 (zinc finger and SCAN domain containing 18)
- NRG1 (neuregulin 1)
- PREPL (prolyl endopeptidase like)
- TJP1 (tight junction protein 1)
- CCL17 (C-C motif chemokine ligand 17)
- CIB2 (calcium and integrin binding family member 2)
- NOTCH1 (notch receptor 1)
- COG7 (component of oligomeric golgi complex 7)
- ARID1A (AT-rich interaction domain 1A)
- FERMT2 (FERM domain containing kindlin 2)
- ACTN2 (actinin alpha 2)
- ATP6V0C (ATPase H+ transporting V0 subunit c)
- ZNF586 (zinc finger protein 586)
- ARHGAP11A (Rho GTPase activating protein 11A)
- CILP (cartilage intermediate layer protein)
- ADAM22 (ADAM metallopeptidase domain 22)
- DNAJC4 (DnaJ heat shock protein family (Hsp40) member C4)
- ATG9A (autophagy related 9A)
- CBFA2T2 (CBFA2/RUNX1 partner transcriptional co-repressor 2)
- TMEM258 (transmembrane protein 258)
- CENPS (centromere protein S)
- CFLAR (CASP8 and FADD like apoptosis regulator)
- CORO1A (coronin 1A)
- CASKIN2 (CASK interacting protein 2)
- DCTN5 (dynactin subunit 5)
- MELK (maternal embryonic leucine zipper kinase)
- ASB4 (ankyrin repeat and SOCS box containing 4)
- EIF6 (eukaryotic translation initiation factor 6)
- ATG4B (autophagy related 4B cysteine peptidase)
- DICER1 (dicer 1, ribonuclease III)
- SLC35F6 (solute carrier family 35 member F6)
- DLK2 (delta like non-canonical Notch ligand 2)
- FLT1 (fms related receptor tyrosine kinase 1)
- HSPH1 (heat shock protein family H (Hsp110) member 1)
- FAM163A (family with sequence similarity 163 member A)
- CDC40 (cell division cycle 40)
- C14orf93 (chromosome 14 open reading frame 93)
- FNBP1 (formin binding protein 1)
- ARHGAP35 (Rho GTPase activating protein 35)
- CCL18 (C-C motif chemokine ligand 18)
- RAI14 (retinoic acid induced 14)
- PLEKHH3 (pleckstrin homology, MyTH4 and FERM domain containing H3)
- ADAP1 (ArfGAP with dual PH domains 1)
- HNRNPH2 (heterogeneous nuclear ribonucleoprotein H2)
- ASIC2 (acid sensing ion channel subunit 2)
- ESRRA (estrogen related receptor alpha)
- FRZB (frizzled related protein)
- HMBS (hydroxymethylbilane synthase)
- EVL (Enah/Vasp-like)
- CREB3L1 (cAMP responsive element binding protein 3 like 1)
- BMP1 (bone morphogenetic protein 1)
- ARHGAP33 (Rho GTPase activating protein 33)
- LMF2 (lipase maturation factor 2)
- CACNB3 (calcium voltage-gated channel auxiliary subunit beta 3)
- LHCGR (luteinizing hormone/choriogonadotropin receptor)
- DHRS7B (dehydrogenase/reductase 7B)
- CASP2 (caspase 2)
- ABL1 (ABL proto-oncogene 1, non-receptor tyrosine kinase)
- ZNF821 (zinc finger protein 821)
- CPNE3 (copine 3)
- TICAM1 (TIR domain containing adaptor molecule 1)
- IGHM (immunoglobulin heavy constant mu)
- OPLAH (5-oxoprolinase, ATP-hydrolysing)
- TMEM267 (transmembrane protein 267)
- ITGA2 (integrin subunit alpha 2)
- GPRASP3 (G protein-coupled receptor associated sorting protein family member 3)
- MIF (macrophage migration inhibitory factor)
- MICALL1 (MICAL like 1)
- CHST5 (carbohydrate sulfotransferase 5)
- CNOT4 (CCR4-NOT transcription complex subunit 4)
- CAPRIN2 (caprin family member 2)
- FLAD1 (flavin adenine dinucleotide synthetase 1)
- ACOT9 (acyl-CoA thioesterase 9)
- ZSCAN2 (zinc finger and SCAN domain containing 2)
- TIMELESS (timeless circadian regulator)
- ELAVL4 (ELAV like RNA binding protein 4)
- NIBAN1 (niban apoptosis regulator 1)
- DYNLL1 (dynein light chain LC8-type 1)
- ITCH (itchy E3 ubiquitin protein ligase)
- EN1 (engrailed homeobox 1)
- BTD (biotinidase)
- AKR1C3 (aldo-keto reductase family 1 member C3)
- CLEC1B (C-type lectin domain family 1 member B)
- ALDOA (aldolase, fructose-bisphosphate A)
- ZNF83 (zinc finger protein 83)
- CAT (catalase)
- ARPC2 (actin related protein 2/3 complex subunit 2)
- ANKRD36BP2 (ankyrin repeat domain 36B pseudogene 2)
- CMPK1 (cytidine/uridine monophosphate kinase 1)
- DDX5 (DEAD-box helicase 5)
- BCL2 (BCL2 apoptosis regulator)

Gene list: CPC006 SKM1 6H-BRD-K12184916-0.63
